Gene list: CPC006 HEC108 6H-narciclasine-10.0
Species: Homo sapiens
Database: Enrichr library LINCS L1000 Chem Pert
Set type: genes differentially expressed after treatment with a drug or compound
Resource: https://clue.io/

Up-regulated or higher (115):
- SMNDC1 (survival motor neuron domain containing 1)
- CARMIL1 (capping protein regulator and myosin 1 linker 1)
- C11orf71 (chromosome 11 open reading frame 71)
- OGFRL1 (opioid growth factor receptor like 1)
- HNF4G (hepatocyte nuclear factor 4 gamma)
- CCR9 (C-C motif chemokine receptor 9)
- CD44 (CD44 molecule (IN blood group))
- RAD50 (RAD50 double strand break repair protein)
- UBQLN2 (ubiquilin 2)
- AMDHD2 (amidohydrolase domain containing 2)
- GTF2E2 (general transcription factor IIE subunit 2)
- NPRL3 (NPR3 like, GATOR1 complex subunit)
- PRKAG2 (protein kinase AMP-activated non-catalytic subunit gamma 2)
- PNMA2 (PNMA family member 2)
- KIF5C (kinesin family member 5C)
- CA4 (carbonic anhydrase 4)
- REG1CP (regenerating family member 1 gamma, pseudogene)
- TOMM70 (translocase of outer mitochondrial membrane 70)
- NALF1 (NALCN channel auxiliary factor 1)
- UTP14A (UTP14A small subunit processome component)
- TMT1A (thiol methyltransferase 1A)
- LAP3 (leucine aminopeptidase 3)
- ANKRD10 (ankyrin repeat domain 10)
- RHOV (ras homolog family member V)
- MBNL1 (muscleblind like splicing regulator 1)
- GIN1 (gypsy retrotransposon integrase 1)
- ITGA2B (integrin subunit alpha 2b)
- AP2S1 (adaptor related protein complex 2 subunit sigma 1)
- MPC2 (mitochondrial pyruvate carrier 2)
- ATP2B3 (ATPase plasma membrane Ca2+ transporting 3)
- HSPG2 (heparan sulfate proteoglycan 2)
- TAF1A (TATA-box binding protein associated factor, RNA polymerase I subunit A)
- TMEM230 (transmembrane protein 230)
- KCNK1 (potassium two pore domain channel subfamily K member 1)
- CACNG5 (calcium voltage-gated channel auxiliary subunit gamma 5)
- ARHGAP26 (Rho GTPase activating protein 26)
- KCNJ12 (potassium inwardly rectifying channel subfamily J member 12)
- WASHC3 (WASH complex subunit 3)
- CCL25 (C-C motif chemokine ligand 25)
- MVB12B (multivesicular body subunit 12B)
- HLF (HLF transcription factor, PAR bZIP family member)
- CCDC59 (coiled-coil domain containing 59)
- LAMB4 (laminin subunit beta 4)
- APMAP (adipocyte plasma membrane associated protein)
- ITFG2 (integrin alpha FG-GAP repeat containing 2)
- HOMER2 (homer scaffold protein 2)
- UBE2C (ubiquitin conjugating enzyme E2 C)
- CDC14B (cell division cycle 14B)
- AGAP2 (ArfGAP with GTPase domain, ankyrin repeat and PH domain 2)
- ATP2B2 (ATPase plasma membrane Ca2+ transporting 2)
- CYP3A7 (cytochrome P450 family 3 subfamily A member 7)
- HDAC6 (histone deacetylase 6)
- FAM149B1 (family with sequence similarity 149 member B1)
- EDA (ectodysplasin A)
- CLDN7 (claudin 7)
- AKR1B1 (aldo-keto reductase family 1 member B)
- REX1BD (required for excision 1-B domain containing)
- PIP4K2A (phosphatidylinositol-5-phosphate 4-kinase type 2 alpha)
- IFNA2 (interferon alpha 2)
- HLA-DRA (major histocompatibility complex, class II, DR alpha)
- IFNGR1 (interferon gamma receptor 1)
- JPT2 (Jupiter microtubule associated homolog 2)
- HBB (hemoglobin subunit beta)
- KAZN (kazrin, periplakin interacting protein)
- SH3BP5 (SH3 domain binding protein 5)
- CACNG4 (calcium voltage-gated channel auxiliary subunit gamma 4)
- CEP104 (centrosomal protein 104)
- CCND2 (cyclin D2)
- PRCP (prolylcarboxypeptidase)
- CA14 (carbonic anhydrase 14)
- PPP6R1 (protein phosphatase 6 regulatory subunit 1)
- ATP11A (ATPase phospholipid transporting 11A)
- TUBB6 (tubulin beta 6 class V)
- WFDC8 (WAP four-disulfide core domain 8)
- ARID5B (AT-rich interaction domain 5B)
- EDEM3 (ER degradation enhancing alpha-mannosidase like protein 3)
- DPF2 (double PHD fingers 2)
- FAIM (Fas apoptotic inhibitory molecule)
- CETN1 (centrin 1)
- GGA2 (golgi associated, gamma adaptin ear containing, ARF binding protein 2)
- CFH (complement factor H)
- P4HTM (prolyl 4-hydroxylase, transmembrane)
- OPRM1 (opioid receptor mu 1)
- BAP1 (BRCA1 associated deubiquitinase 1)
- FAM153A (family with sequence similarity 153 member A)
- SPAG1 (sperm associated antigen 1)
- NABP1 (nucleic acid binding protein 1)
- EI24 (EI24 autophagy associated transmembrane protein)
- IL12A (interleukin 12A)
- DKK3 (dickkopf Wnt signaling pathway inhibitor 3)
- ADAMTS7 (ADAM metallopeptidase with thrombospondin type 1 motif 7)
- GPR107 (G protein-coupled receptor 107)
- BCLAF1 (BCL2 associated transcription factor 1)
- HNRNPAB (heterogeneous nuclear ribonucleoprotein A/B)
- AQP1 (aquaporin 1 (Colton blood group))
- CALU (calumenin)
- MCTP1 (multiple C2 and transmembrane domain containing 1)
- ABCA5 (ATP binding cassette subfamily A member 5)
- ALX3 (ALX homeobox 3)
- MOK (MOK protein kinase)
- DDX17 (DEAD-box helicase 17)
- BAZ2A (bromodomain adjacent to zinc finger domain 2A)
- CHD8 (chromodomain helicase DNA binding protein 8)
- ARHGEF3 (Rho guanine nucleotide exchange factor 3)
- TBC1D1 (TBC1 domain family member 1)
- SPEN (spen family transcriptional repressor)
- CAPN10 (calpain 10)
- SLC26A1 (solute carrier family 26 member 1)
- GRIN2A (glutamate ionotropic receptor NMDA type subunit 2A)
- CENPS (centromere protein S)
- NOX4 (NADPH oxidase 4)
- NUDT21 (nudix hydrolase 21)
- BTN2A2 (butyrophilin subfamily 2 member A2)
- BTD (biotinidase)
- ENPP1 (ectonucleotide pyrophosphatase/phosphodiesterase 1)

Down-regulated or lower (62):
HFE, CYB5R2, CENPC, CYP1A1, CRYBB1, TALDO1, ASH1L, NPL, WDTC1, PLPP1, TCAF1, CRK, APOC4, BAZ1B, BLNK, ASB8, BCAT2, RRP8, ALDH6A1, TANC2, RASGRF1, ALDOB, GGA1, FGFR1, CETN3,
ARHGAP25, DNAH3, PTGER4, CBLB, AGGF1, BICC1, GABRR2, GPR85, DAXX, RPL39L, DPT, DHRS2, HESX1, DICER1, APOA1, DDX47, CIB2, ASGR2, ERBB2, DBH, AFF1, CNGB1, BLOC1S1, PUM2, COL8A1,
ASS1, DOCK6, GAR1, RFX5, BRCA2, ADCK2, EP300, CAPNS1, AURKA, ATP9A, EML3, MAN2B1
